Organism: Homo sapiens
Source: Enrichr library Sciplex Drug Perturbation Signatures 2025
Set type: genes differentially expressed after treatment with a drug or compound
Resource: https://jaspar.elixir.no/

Up-regulated or higher (500):
KIDINS220, RPS5, ATOSA, ZFAND3, PURA, RBM3, SKAP2, MRPL42, CABLES1, SEC11A, BRCA1, TRIM37, RANBP17, IRAK1, CD47, SPIDR, CANX, SERINC5, PXDN, NHS, COX6A1, EIF3E, ATXN1, GNPTAB, CCSER1,
MBD5, ARIH2, SCCPDH, DNAAF9, FBL, RPL36A, RRP1B, FIGN, AVL9, TMEM87B, DDHD1, PBX1, PRKAR2A, DDI2, PPM1L, RPS12, UTP20, NDUFV1, N4BP3, ROCK2, EIF5B, NPM1, PAWR, RPL22, HDGF,
WDR82, BABAM2, HELLS, SSH2, MCM6, EIF2AK2, HTATSF1, VKORC1L1, CCDC137, GAB2, STX12, RPS6KA3, YBX3, MACROD2, BCAS1, DDX56, ZKSCAN1, PHACTR2, TTC19, NRAS, FOXA1, POLG2, MGAT5, DPH6, ZNF512B,
DSCAM, NCAPG2, HEATR6, CXXC5, ARPP19, DTNA, JARID2, NQO1, OTUB1, COMMD1, STC1, DDX27, SYNCRIP, RB1CC1, GLRA3, RABL6, AREG, RPL18A, CEP350, ARTN, SETD5, ABCA3, OCIAD1, DGKH, SSR1,
RPS6, ANKIB1, CNPY2, RPS20, AKAP9, GREB1, PTPRK, ATAD2B, GLDN, CCND1, LOC102724023, RNF43, TMEM150C, EIF4G1, SEC63, RUNX1, ISG20L2, ST3GAL1, PATJ, ZCCHC7, LRP1B, PABPC1, SUMF1, SERBP1, USP1,
CMSS1, RPS15, PRR14L, HSP90AB1, RPL11, LUC7L2, RPLP0, USP34, SYNE2, PTPN13, SNRPD3, PPCDC, ST8SIA4, HNRNPF, LUC7L, CLSTN2, MTDH, KIAA2013, UBA52, RERE, NPEPPS, RPS3, PREX1, KIF1B, AHI1,
SLC16A7, PRPF38B, TPI1, PTMA, FANCL, LRRC58, PHLDA2, FXYD3, SCUBE2, SSBP2, RPL32, HSP90B1, CKAP4, NEDD9, BCAS4, MBTPS1, SGSM2, POTEF, ZFHX3, RPL3, BRWD1, AK1, CUX1, MAP3K2, MB21D2,
PDXDC1, ARSD, NR3C1, DPYD, URB1, RSF1, RPL19, MYO9A, NUCKS1, TSC22D2, SMARCC1, GNAS, NECAB1, CYB561, RPL31, KPNB1, UBR5, CENPP, BTBD9, SAMD12, RPL35, NAV1, UBA6, CD99L2, BDP1,
RPLP1, UHRF2, LARP4B, SDK1, SET, PCM1, BPTF, SYT12, RNF213, TIMELESS, SLC39A11, CSDE1, ADARB1, METAP2, UGCG, PDZD8, SIPA1L3, MCM4, CLASP2, DNAJC5, KIF2A, TALDO1, ZNF609, GRB2, ROBO1,
HUWE1, BCAT2, MLH1, DPP9, GALNT6, MALRD1, RPL7L1, RC3H1, RBL1, DDX51, MTO1, UBE3C, NVL, CEMIP2, CTNND2, CCDC47, ATL3, ROCK1, MELK, PRKCA, EIF4G3, APBB2, BCAS3, VPS54, RPL6,
KDELR1, FAT1, COG5, HDLBP, PTRH2, DDR1, IMMP2L, CPT1A, EEF2, ENTPD5, ERBB4, JAK1, TRIM4, HSPA9, RPL18, PRKCSH, MOK, TUBB, RPS4X, SFTPA2, RPL35A, PPM1G, CD2AP, THUMPD3, CUTA,
LGALS3, SPTBN1, RPS18, MARK2, RPS17, PSPC1, SMURF1, TBX2, BAZ2B, MTMR6, SUPT3H, RPL15, LMAN2, COASY, PROC, PRPF6, ZNF804B, H3-3B, CDV3, RPS3A, IER5L, ANKRD50, BICD2, ZNF721, LRP5,
ATP8B1, NONO, PA2G4, GDI2, URI1, CEP128, PLEC, BRI3BP, VMP1, PAN3, PKN2, BCLAF1, DDX5, KCNK6, TKT, RPL5, ERBB3, SRGAP1, ACTR2, SCFD2, RSL1D1, RPL13A, ACTR3B, MRPL13, RPL7A,
ANKRD26, EIF4B, PPP1R14B, SBNO1, FAF1, ABHD2, HNRNPA2B1, TRIM33, ADGRV1, DCAF7, FER, HNRNPU, SEC24B, SRP14, RPL4, PSD3, DMXL2, RPS8, CCDC186, WWP1, GAPDH, TRIM24, ENOSF1, OSBPL10, SOX4,
MMAB, FGF13, GRHL2, INTS8, RPL26, CCDC6, JUP, TUBD1, GNB1, SLC7A5, ACBD3, STRBP, CYP1B1, BICD1, ASAP1, USP48, SBF2, MRPS23, LARP1, AGPAT3, TOB1, ATRX, PTBP2, PLCH1, RPL23,
TYW1, KLHL8, DNMT1, TTC3, PRKDC, OSBPL8, HECTD2, GTF2A1, HNRNPAB, RABGAP1L, TMEM120B, HSPD1, NALF1, INTS2, MLH3, STC2, ACTG1, POLR2L, EEF1D, NFE2L2, RPS21, PRKX, RAB27A, NCOR2, SLC25A13,
RACK1, USP8, SUPT16H, NME1, INPP4B, FARP1, GSE1, AGAP1, MAL2, TSEN2, RRBP1, GCC2, PGRMC1, PHACTR4, RPL12, UBXN7, ABHD12, RPL8, KRI1, SERF2, STARD13, IGF1R, COP1, DST, SMIM14,
ABTB2, HECW2, SESTD1, KIAA1549, KRT80, MAVS, MED13L, DIAPH1, TRIM56, MTHFD1, ADNP, BRD4, RPS2, TPT1, SRRM2, RERG, ENO1, CLCN3, LPP, IER3, MDGA2, SPTSSB, RPN1, MED13, ITGB1,
HS6ST3, PARP4, UBQLN1, MPP2, CARMIL1, YWHAB, RBM47, TXNRD1, BAZ1B, COX6C, ZFP36L2, BMPR1B, RPSA, ELOVL7, DDX24, MEIS1, LMCD1, MYO1E, DENND1A, PAPOLG, HYOU1, AOPEP, COBL, STAU2, ERC2,
QRICH1, SAPCD2, ZHX1, LOC112694756, NRP1, PISD, YBX1, DNMBP, DDB1, ATP9A, CHD4, NOLC1, TMEM178B, LRRFIP1, TMTC2, MYO5C, HSP90AA1, DGKD, UBTF, HLA-E, IFNAR1, PCBP2, ZDHHC9, FOSL2, RMND5B

Down-regulated or lower (498):
DNASE1L1, IGFBP5, NDUFS1, IDH2, QKI, BIRC6, FBXL17, GATA3, ERN1, DNAJB6, ATAD2, CDKAL1, STT3B, PKM, ATXN2, SUCLG2, PPP1CA, NSD2, RPTOR, NBEA, PBX3, CHD6, HECTD4, GPRC5A, PPDPF,
GTF2IRD1, GOLPH3L, ZER1, ELF2, PPP2R5E, BCAS2, ZDHHC12, MAZ, DLGAP5, TAPBP, CRADD, SIK3, PPP6C, USP11, ENSA, ZNF75A, UBC, CHD8, TAF3, ATP5F1A, LURAP1L, TTLL10, SLC5A3, CALCR, ARHGAP17,
RPRD1A, TCF12, ANKS1B, IFI6, RMND1, LMX1B, ATXN7L1, NSMCE2, ZNF780B, EPHA4, OSGIN2, MRTFB, ANKRD11, SCAMP2, NRG3, FTO, WDR47, HSPB1, VAV3, UBE3D, CDC14A, AKAP13, RABGEF1, PHLPP2, DSTYK,
RNF130, PIAS1, FAM120AOS, VPS13A, MREG, METTL9, CCAR1, VDAC2, SLC25A25, TCF7L2, SFXN2, OS9, OPA3, RABEP1, CNKSR3, RTN4RL1, MYO19, NDE1, TSLIG1, CCNI, GLG1, GPHRA, CD81, RPL28, RTF1,
EVL, PCMT1, DNAJC22, USP32, ABCC5, FOXO1, AHNAK, SEMA3C, GLE1, TGFB2, ISOC1, UTRN, LYPD6, MACF1, NOS1AP, UBE2B, DNASE2, AGR2, DHDDS, VTI1A, CYRIB, SLC25A1, NUMB, PPP4R1, SURF4,
DIP2C, SYNRG, NCAM2, AUTS2, MGAT4A, ALCAM, HIPK2, HIPK1, H1-10, ADAM10, GOLIM4, GREB1L, TBC1D9, RAD51C, EMP2, VCL, TBL1X, DIP2B, KAT6B, HIVEP3, ERBIN, NPRL3, ARID2, SNX14, ARMC9,
TUG1, EZH2, REV3L, ELOF1, SLC39A6, DCAF10, IGSF3, PPM1E, TP53, UPF2, USP42, GNGT1, GNAI2, LAPTM4A, SEC22C, MAPKAPK2, PPP4R3B, CTSD, BCAP31, ABI2, TFDP2, ARL15, TLE1, IP6K1, RREB1,
CPSF1, SRP54, KRT8, ANKFY1, ANAPC1, P4HA1, GGA2, RUFY1, FDFT1, PTGES3, WDR62, ARMH3, UBE2K, SETX, JADE2, ANO10, THSD4, RSRC1, JMJD1C, TFRC, CORO1B, NRCAM, PLCB1, EAPP, YES1,
MFSD12, WWC2, RBM39, MUC1, BSG, SUGP2, STARD10, BCL2, CAMSAP2, GNAI3, ABCA2, SPIRE1, MYB, ARHGAP26, TUBGCP2, ADGRG6, COXFA4, HS3ST3A1, FLNA, HMCN1, PACS1, KDM2B, APPBP2, HMGB1, ERG28,
NUP155, DCTN1, GRN, PTPRJ, TAOK3, AARS1, SLC38A1, PITPNB, ARHGAP11B, LDLRAD4, FANCI, OGA, CPA6, KCNK1, TMED8, RPL30, SPTAN1, RNF139, GPC6, TULP4, CA12, NFIB, MYH9, AFDN, PFKFB3,
BMPR2, SHANK2, FBXO34, PARD6B, HIP1, ABL1, PAPOLA, CSPP1, FRYL, NDUFS4, RPS9, TFF1, DDX10, ELAPOR1, INTS6, CAPZB, RNF150, LMNA, ASH1L, SYCP2, ITPRID2, MGP, ADIPOR2, BLTP2, TTC17,
MPZL1, CD63, LRMDA, RAB10, NFATC2IP, NCOA3, YY1AP1, SUMF2, DLG5, H2AC6, HIF1A, PPIB, DNAJC6, ACTN4, IST1, TLK2, THBS1, LARGE1, IL4R, ARID1B, MYO1D, TOP6BL, TET2, CDK17, VPS8,
PPP1R1C, MCM3AP, TBC1D5, RNF115, LONRF2, PTGES2, LLGL2, UQCRC1, DLC1, PGR, NTN1, SKI, CNNM2, IFI27, TBCA, PIK3R1, DPEP2, TGOLN2, DYRK1A, PCED1B, AKAP8L, NPAS3, ENAH, MIB1, TIAM1,
MCCC2, HLA-A, GPHN, STRN3, SDCCAG8, BRIP1, SYT1, LGALS3BP, PSEN1, PDE7A, KDM5B, LDLR, MGRN1, RNASE3, GTF3C1, PPM1D, ST6GALNAC2, FAM13B, TMEM164, BICDL1, DNAJC1, PI4KB, VOPP1, NFAT5, SLF2,
NEURL1B, PAPSS2, NUMA1, AMZ1, NACA, RAB31, NOCT, LIN52, SIL1, TPD52L1, ITPKC, SMG7, HMGCS1, RCOR1, PRSS23, YWHAE, TANC2, UBE2R2, RHOBTB3, KIAA1671, FOXK2, TMEM117, YAF2, BMP7, ADAMTS19,
SIPA1L1, MBTD1, TSC22D1, SENP6, IDE, FLNB, ELP2, WAPL, GNL1, PARD3, FDPS, CALR, IQGAP1, NACC2, TFF3, BCAR3, PPP6R3, AFG3L2, MCU, RAD9A, STXBP1, APOD, MYOF, H2BC5, FCHSD2,
FAM222B, DSTN, PKP4, REPS1, ZNF124, PRKRIP1, RAB22A, TAF2, PRKCE, DNAJC7, MDM2, TBL1XR1, CERS6, PTPRF, KLHL13, CADPS2, SAFB, UBE2H, TPM4, SOS2, COL4A5, CD9, PBRM1, MROH1, SHTN1,
SUCO, MAPK1IP1L, KIF13A, DLG1, TCF20, KDM2A, PLEKHA6, NPTN, CASZ1, ZSWIM6, CRIM1, GATAD2B, RFX7, MAGI3, RAD54L2, CERS2, PHF21A, KDM6A, B4GALT1, TNK2, PPHLN1, RHEB, TENM3, LTAP1, RNF24,
SLC39A9, CMC2, STK24, GPATCH2, MAST4, UBL3, SULF2, DDX17, FGF12, ATP6AP1, GFRA1, SMC4, TMEM223, CLIC4, FMN1, ESYT1, SAMD1, UBA2, VPS35, APOLD1, CNPY3, PARK7, TASOR2, SCD, ABCA12,
IL17RA, XPO1, SCARB2, MAP3K1, AFF4, PPP2R2A, ADCY1, MBNL1, BMPR1A, WWOX, ATRNL1, ARIH1, PTPRG, CUEDC1, TOM1L2, HEATR5B, KATNIP, XBP1, DCPH1, MKI67, PEDS1, SLC24A3, PIP4K2A

Gene list: MCF7 XAV-939 1ΜM 24H
